DDR1_knockdown_169_GSE39207
Homo sapiens, Enrichr library Kinase Perturbations from GEO

Study: GSE39207
Set type: genes differentially expressed after knockdown, knockout, mutation or overexpression of the named gene
Resource: http://www.ncbi.nlm.nih.gov/geo/

Up-regulated or higher (300):
ABHD12, ADIPOR1, AGAP3, AGPAT2, AKIP1, AKIRIN1, ALAS1, ANKRD13D, ANKRD40, ANXA2P1, ANXA6, APBA1, APBB2, APEX2, APOBEC3H, ARID1B, ARIH2, ATP13A3, ATP5IF1, ATP5MC2, ATP5MK, ATP6V1A, ATXN1, ATXN7L1, B3GNT3,
BCL2L13, BCL9L, BCR, BCRP2, BFAR, BICD2, BIN1, BTG2, BTG3, C14orf132, C15orf40, C1orf21, C22orf39, CAMK1D, CAMK2N1, CAP2, CBARP, CCDC22, CCDC90B, CCDC9B, CD151, CD99, CDK14, CDK16, CDKAL1,
CERCAM, CHD8, CHPF, CLIP2, CMTM3, CNN3, COL9A3, COX7C, CRB3, CSNK1D, CYB5R3, DCAKD, DDX6, DENND5A, DHX8, DKK3, DLG3, DNM3, DOCK4, ECPAS, EFHD2, EFNB1, EGFL7, EIF4E2, ENDOV,
ENTREP1, EPDR1, EPHB2, ETNK2, FAM120B, FAM168B, FAM241B, FAM66D, FARP1, FBLIM1, FBXO24, FBXW4, FXYD5, GAB2, GABARAP, GABARAPL2, GALNT2, GBE1, GCOM1, GDF1, GLIS3, GNA12, GNB1, GNG5, GPC1,
GRB2, GRIN2D, HAPLN3, HAS2, HAUS4, HBEGF, HOOK3, HPX, HYAL2, IFT27, IGSF5, IL15RA, IL1R1, IL1RAPL1, ILK, IPPK, IQGAP1, ITGA5, ITPKA, JKAMP, JPX, JUN, KATNAL1, KIAA1217, KLC1,
KLHL9, KREMEN2, KRT14, LETM1, LIME1, LLGL2, LNP1, LNPEP, LOC100129846, LOC100132111, LOC283674, LOC407835, LOC440896, LOC645261, LONRF3, LRP12, LRRC8A, LY6D, LYPLA2, MANBAL, MAP3K6, MAP4K2, MAP7D1, MAPK1IP1L, MAPKAPK2,
MAPRE3, MARCHF9, MECOM, MEIG1, MELTF, MIA, MICB, MKKS, MLPH, MMP14, MMP15, MOB3B, MON1A, MOSPD3, MRPS18A, MSN, MSX1, MVP, MYO1B, MYO1F, N4BP3, NACC2, NCEH1, NDUFS1, NFE2L3,
NMNAT1, NPC2, NRG1, NRG4, OLMALINC, OSBPL10, OSBPL3, P3H3, P3H4, PAX9, PDCL, PDE2A, PERP, PFDN1, PGPEP1, PHACTR2, PKNOX1, PMAIP1, PPM1J, PPP1R14C, PPP1R18, PPP2R5B, PRCP, PRICKLE3, PRKAR2A,
PRR4, PTGFRN, PTPN18, PYGO2, QSOX1, RAB11FIP5, RAB1A, RAB3IP, RABAC1, RABGGTA, RASSF3, RFTN1, RHOB, RHOC, RHOD, RIPOR1, RMC1, RNASEK, RNF24, RNF43, RYK, SAMD4A, SCAF1, SCARNA7, SCN1B,
SDC4, SEC14L2, SEMA4D, SEPTIN11, SESN3, SGK3, SHROOM1, SIPA1L1, SIPA1L2, SKAP1, SKI, SLC12A4, SLC16A5, SLC45A3, SLC67A1, SLC7A11, SMARCA4, SMCR2, SMURF2, SMYD5, SNTA1, SNTB2, SNUPN, SORL1, SPNS2,
ST3GAL2, ST3GAL5, STARD10, STUB1, STX18, SUSD4, TAGLN2, TAS1R3, TBXA2R, TES, TGIF1, TGIF2, TIMP4, TMC6, TMCC1, TMED1, TMEM120A, TMEM134, TMEM63B, TMEM63C, TNFRSF21, TNIP1, TOMM34, TPST1, TRIO,
TRPM4, TRPT1, TSPAN4, TULP3, UBN1, UBTD1, USP22, USP31, VPS11, VPS72, VSIG8, WDFY2, XYLT2, ZBTB10, ZBTB17, ZCCHC24, ZDHHC7, ZHX2, ZIC5, ZNF35, ZNF669, ZNF774, ZNF8, ZSCAN2, ZYX

Down-regulated or lower (300):
ITPR1, LOC100132057, DDR1, MIIP, ARMC1, LINC02860, MSRB3, TCTN1, ZNF729, MRPL45, DSCR8, RPP40, RPL4, SPTSSA, COX7A2L, SCARNA4, TMEM156, OR14I1, BTF3, PRR5-ARHGAP8, OCA2, MFN1, ORC5, SKP1, ZNF175,
LOC100129240, SDR42E1, LOC254896, ATXN2, COXFA4L3, KRTAP19-6, GRIK1-AS2, RRN3, OXA1L, GNB5, TTC21A, EREG, KIF5C, OR4C46, RPA2, DUS1L, KIFBP, SCARNA1, MTRR, ZNF285, SLC7A7, HSD17B12, ZFP82, NOVA2, PTPRR,
SLFN12L, CHRNG, SOCS2, CREG1, NFIA, ENTPD2, FTSJ1, RNF216P1, NVL, TMEM225, TNRC6A, NOL7, WDR12, HTATSF1, CLVS1, IGBP1, BBS10, DIRAS3, LOC100131840, PAG1, TFRC, GJA5, CDHR5, PUM3, ZNF567,
CYP26A1, WLS, MTA1, APPL2, ATP5F1C, ELF1, ZNF334, PDE8A, ERC1, LEO1, FUBP3, BNIP3L, LMTK3, KRTAP19-2, SSX8P, HLA-DRA, SNX7, BLMH, TLR8, MTM1, NOL8, HSPD1, RPL19P12, HMGXB4, KBTBD4,
AMBRA1, NDUFS2, ZSWIM7, EFL1, SCARNA13, PARL, TRIM15, KIR2DS3, EIF4A3, GRPEL2, SEC23IP, MRPL21, RBM28, CCDC89, GCNT4, LTAP1, RADX, SOCS5, RAP1B, BAG2, COL16A1, DKFZP586I1420, ABI2, B3GALNT2, DDAH1,
LINC00475, PDS5A, UBTF, NPTX1, VPS35, KRT27, ST13, PPP2R5E, EGFL8, CDK20, TRMT2B, PLRG1, TOP1MT, GABRR2, LOC151657, PTCD2, GNAO1-AS1, KLHL12, ABCC9, LOC100506955, CCT2, N4BP2, FLJ40712, SIRT6, YWHAG,
CCDC88B, SP7, ZBED3, CFAP298, LOC727924, MSL3, RPS24, PDE10A, RCN2, ERC2, BTG4, CDRT15P3, ZNF682, ZFP36L2, OR52N4, AAA1, UFC1, HCG22, DNAJC12, SIM2, UNK, ZNF718, CERS6, KCNJ9, DIAPH2,
LRIG3, ZNF227, RAB3GAP2, DENND2D, FLJ44477, ZNF22, MAGEE1, AFG3L2, C20orf141, NIPSNAP2, FAM9A, OR52N2, SRPX, RNF20, CEP170, FAM149B1, UNC13C, SPCS2, HDHD5, SUMO1P3, ALOX12, MAK16, TBP, CANT1, OCLN,
HLA-DRB5, ENOX1, TRAPPC2, CENATAC, HMCN1, PDCD4, NALCN, CFAP263, SNIP1, COQ10A, BTF3P11, ASB3, PLXNA2, WDR88, PARG, TBC1D9B, KIAA1143, TMEM114, RBM47, ZFP1, UQCRBP1, NLRP13, HERC6, RYBP, FAM161A,
DEFA10P, MRPL32, RPS6, TAF11, CLNS1A, PHOSPHO2-KLHL23, TRERF1, NBPF14, ECE1, MTPAP, HS3ST1, NUDT4, HOXC6, SLC26A5, PCYOX1L, TSPY3, UNC80, CEP76, PDCD2, MLH1, S100A9, NAB1, BMERB1, DHX33, PPWD1,
SLC25A23, TMEM170A, C1R, NECAP1, SLC25A20, PWP1, SNCG, IFT80, ATP8B1, NOL11, ACSF2, SMARCC1, WDR70, GART, POLR3B, C9, PPM1D, ANKMY2, NDUFB11, TRMT9B, NBPF3, PRPF40B, LINC03122, FAM32A, ISX,
PSMC6, HPCAL4, ALKBH3, RIF1, TXNDC12, PHAF1, TWNK, HLA-DQB2, TNFRSF11A, GRB14, KIF2A, SCARNA16, EBPL, MRPS22, KCNS2, LSM6, KCNE3, MFAP1, PPT1, TGS1, GRAMD4, RCL1, CNR1, GNAO1, PROZ
